MGS877 Murine age40wk heart abdominal aortic constriction 6mo ranolazine treated 2mo v WT GSE25766
Mus musculus, Enrichr library SysMyo Muscle Gene Sets

Study: GSE25766
Set type: genes differentially expressed in disease samples or models against controls
Resource: http://sys-myo.rhcloud.com/

Up-regulated or higher (261):
2310002L09Rik, 4833439L19Rik, Acaa2, Acadl, Acadvl, Ackr3, Acot1, Acox1, Acsl1, Acta1, Acta2, Adam19, Adss1, Agmo, Ahcyl1, Ak1, Akr1a1, Aldob, Amy1, Ank, Ankrd1, Antxr2, Ap1s2, Aplp2, Apobec2,
App, Arl6ip5, Arpc3, Asb2, Atad1, Atp1a1, Atrnl1, B2m, Bgn, Bmal1, Bsg, C1qbp, Capza2, Casq2, Cav1, Cavin2, Ccng1, Cd34, Cd81, Cdc14b, Cds1, Cfl2, Chpt1, Cidea, Clic5,
Clint1, Clip1, Clu, Comt, Coq9, Corin, Cpt2, Creg1, Cs, Csde1, Csnk1a1, Ctnnb1, Dcn, Dctn6, Ddx3x, Decr1, Dipk2a, Dkk3, Dnm1l, Dpt, E2f6, Ech1, Eci1, Eci2, Efemp1,
Efnb3, Egln1, Entpd5, Epas1, Ephx2, Fbp2, Fbxo8, Fhl1, Fkbp1a, Fxyd1, Gabarap, Gata4, Gata6, Ghitm, Gm6419, Gm9794, Gna12, Golga4, Golph3, Got1, Gpam, Gpi1, Gpx3, Gstm1, Gucy1a1,
Hadha, Heca, Hipk3, Hmgcs2, Hsdl2, Hsp90b1, Hspb6, Hspb7, Hspb8, Idh3a, Ifitm3, Immt, Inppl1, Isca2, Isoc1, Itgb1, Itm2b, Kctd12b, Kpna1, Lactb2, Lamp1, Laptm4a, Ldb3, Lgals1, Lgals3bp,
Lims1, Lmntd1, Lmo2, Lrrc2, Lrrc39, Lrtm1, Lum, Man1a, Maob, Mbnl2, Mcur1, Mef2a, Mgp, Mgrn1, Mgst1, Mrpl30, Mrpl39, Msn, Mtfr1l, Mtus1, Mtx2, Mybphl, Myh7, Myl4, Myl7,
Myl9, Myot, Nampt, Nbeal1, Nceh1, Ndufa12, Ndufa6, Ndufa8, Ndufa9, Ndufs1, Ndufs5, Nedd4, Nppa, Nppb, Nqo1, Nudt4, Ogn, Oxr1, Palmd, Pcbp1, Pdcl3, Pdha1, Pdhb, Pdk4, Pdlim3,
Penk, Pex11a, Pgap4, Pja2, Pkia, Plbd1, Pln, Ppara, Ppm1b, Ppp1r3c, Ppp2r1a, Ppp2r3a, Prdx3, Prepl, Prg4, Prkaa2, Prkar1a, Tns1, Rab18, Rab28, Rac1, Rapgef4, Rbbp7, Rgs5, Rheb,
Rhoj, Rnase4, Rnf14, Rpl4, Rrad, Rraga, Rras2, Saraf, Cd36, Scn4b, Sdhaf4, Selenop, Serinc1, Serping1, Slain2, Slc25a11, Slc25a20, Slc27a1, Slc40a1, Slc47a1, Slmap, Sln, Smpx, Smtn, Sorbs1,
Sox18, Sparcl1, Sqstm1, Srgn, Stard10, Stom, Suclg2, Svil, Tacc2, Tecr, Timp2, Tm9sf2, Tmed10, Tmem144, Tmem65, Tnfrsf12a, Tpm4, Trappc6b, Trp53inp2, Tspan13, Ttn, Twsg1, Txlnb, Ubxn2a, Ugp2,
Uqcrfs1, Vapa, Vasp, Vcl, Vdac1, Vegfb, Vim, Vwa8, Yipf7, Zfp106, Zfp91
